# LJP006 HME1 24H-withaferin-a-3.33

Organism: Homo sapiens
Source: Enrichr library LINCS L1000 Chem Pert
Set type: genes differentially expressed after treatment with a drug or compound
Resource: https://clue.io/

Up-regulated or higher (85):
- KLK6 (kallikrein related peptidase 6)
- FBP1 (fructose-bisphosphatase 1)
- KLK11 (kallikrein related peptidase 11)
- NTRK2 (neurotrophic receptor tyrosine kinase 2)
- EGR3 (early growth response 3)
- IL20RA (interleukin 20 receptor subunit alpha)
- DOK5 (docking protein 5)
- FCGR1BP (Fc gamma receptor Ib, pseudogene)
- ITM2A (integral membrane protein 2A)
- CILP (cartilage intermediate layer protein)
- ACAT2 (acetyl-CoA acetyltransferase 2)
- EPHB2 (EPH receptor B2)
- FOS (Fos proto-oncogene, AP-1 transcription factor subunit)
- KLK10 (kallikrein related peptidase 10)
- FOSB (FosB proto-oncogene, AP-1 transcription factor subunit)
- DUSP1 (dual specificity phosphatase 1)
- DNAJB1 (DnaJ heat shock protein family (Hsp40) member B1)
- EGR1 (early growth response 1)
- DDX3Y (DEAD-box helicase 3 Y-linked)
- CFD (complement factor D)
- HMOX1 (heme oxygenase 1)
- E2F2 (E2F transcription factor 2)
- SELL (selectin L)
- FTH1 (ferritin heavy chain 1)
- IL15 (interleukin 15)
- EIF5A (eukaryotic translation initiation factor 5A)
- COL21A1 (collagen type XXI alpha 1 chain)
- H2BC8 (H2B clustered histone 8)
- HRG (histidine rich glycoprotein)
- NR4A2 (nuclear receptor subfamily 4 group A member 2)
- KLF2 (KLF transcription factor 2)
- IGFBP5 (insulin like growth factor binding protein 5)
- DUSP5 (dual specificity phosphatase 5)
- COL3A1 (collagen type III alpha 1 chain)
- DUSP2 (dual specificity phosphatase 2)
- SERPINF1 (serpin family F member 1)
- BID (BH3 interacting domain death agonist)
- SRGN (serglycin)
- VNN1 (vanin 1)
- STC1 (stanniocalcin 1)
- CHI3L1 (chitinase 3 like 1)
- HLA-DPA1 (major histocompatibility complex, class II, DP alpha 1)
- NPM1 (nucleophosmin 1)
- FGL2 (fibrinogen like 2)
- ISL1 (ISL LIM homeobox 1)
- TSKU (tsukushi, small leucine rich proteoglycan)
- HSPA6 (heat shock protein family A (Hsp70) member 6)
- TLR4 (toll like receptor 4)
- SPP1 (secreted phosphoprotein 1)
- ID3 (inhibitor of DNA binding 3)
- HS3ST2 (heparan sulfate-glucosamine 3-sulfotransferase 2)
- SEL1L3 (SEL1L family member 3)
- AQP1 (aquaporin 1 (Colton blood group))
- GPRASP1 (G protein-coupled receptor associated sorting protein 1)
- MAN1C1 (mannosidase alpha class 1C member 1)
- NCF2 (neutrophil cytosolic factor 2)
- CYP1B1 (cytochrome P450 family 1 subfamily B member 1)
- PECAM1 (platelet and endothelial cell adhesion molecule 1)
- LRRC17 (leucine rich repeat containing 17)
- PDE1A (phosphodiesterase 1A)
- RNASET2 (ribonuclease T2)
- NR4A1 (nuclear receptor subfamily 4 group A member 1)
- RGS5 (regulator of G protein signaling 5)
- DACT1 (dishevelled binding antagonist of beta catenin 1)
- ZFPM2 (zinc finger protein, FOG family member 2)
- KCNJ2 (potassium inwardly rectifying channel subfamily J member 2)
- ATF3 (activating transcription factor 3)
- RGS2 (regulator of G protein signaling 2)
- CD4 (CD4 molecule)
- CD83 (CD83 molecule)
- HAPLN1 (hyaluronan and proteoglycan link protein 1)
- KLF4 (KLF transcription factor 4)
- UCP2 (uncoupling protein 2)
- PCDH17 (protocadherin 17)
- CFH (complement factor H)
- SFRP4 (secreted frizzled related protein 4)
- AOC1 (amine oxidase copper containing 1)
- HSPA1A (heat shock protein family A (Hsp70) member 1A)
- GATM (glycine amidinotransferase)
- GPNMB (glycoprotein nmb)
- ADA2 (adenosine deaminase 2)
- JUNB (JunB proto-oncogene, AP-1 transcription factor subunit)
- ZFP36 (ZFP36 zinc finger CCCH-type)
- EGR2 (early growth response 2)
- NID2 (nidogen 2)

Down-regulated or lower (36):
- RAD51C (RAD51 paralog C)
- HPGD (15-hydroxyprostaglandin dehydrogenase)
- LYPLA1 (lysophospholipase 1)
- SMAD3 (SMAD family member 3)
- LPP (LIM domain containing preferred translocation partner in lipoma)
- CLDND1 (claudin domain containing 1)
- ARPP19 (cAMP regulated phosphoprotein 19)
- ADAM9 (ADAM metallopeptidase domain 9)
- IGHM (immunoglobulin heavy constant mu)
- AURKA (aurora kinase A)
- ETNK1 (ethanolamine kinase 1)
- RDX (radixin)
- PEG10 (paternally expressed 10)
- KRT7 (keratin 7)
- PLK1 (polo like kinase 1)
- TCIM (transcriptional and immune response regulator)
- ASPH (aspartate beta-hydroxylase)
- TIMP3 (TIMP metallopeptidase inhibitor 3)
- TGFBR2 (transforming growth factor beta receptor 2)
- FLNA (filamin A)
- PDGFC (platelet derived growth factor C)
- SLC19A2 (solute carrier family 19 member 2)
- CXCL1 (C-X-C motif chemokine ligand 1)
- APPL2 (adaptor protein, phosphotyrosine interacting with PH domain and leucine zipper 2)
- CD59 (CD59 molecule (CD59 blood group))
- FLNB (filamin B)
- CXCL13 (C-X-C motif chemokine ligand 13)
- LAMC1 (laminin subunit gamma 1)
- CALU (calumenin)
- LBR (lamin B receptor)
- PACSIN2 (protein kinase C and casein kinase substrate in neurons 2)
- WASHC4 (WASH complex subunit 4)
- SFTPB (surfactant protein B)
- LAMA3 (laminin subunit alpha 3)
- SGCB (sarcoglycan beta)
- CCNG2 (cyclin G2)
